Gene list: Characterization Cdk12 Cdk13 Processing GSE58107 1
Species: Homo sapiens
Database: Enrichr library RNAseq Automatic GEO Signatures Human
Study: GSE58107
Set type: genes differentially expressed between conditions of a GEO RNA-seq study

Up-regulated or higher (250):
ABCC13, ABRACL, AC007318.5, AC008074.1, AC010547.9, AC011406.2, AC023283.1, AC090498.1, AC255361.1, ACSM3, AGER, AKR1B10, AL135787.1, ANGPTL4, ANKRD22, ANKRD37, ANXA9, AP002884.2, APELA, ARGFXP1, ARHGAP19, ARMC10P1, ASIC4, ASNSP1, ASPG,
ATP4A, BCRP2, BFSP1, BOLA2B, BROX, BTBD8, BTN3A2, C11orf71, C8orf44-SGK3, C8orf74, CAMKV, CANX, CARNS1, CATSPER2P1, CCDC152, CCDC73, CDK9, CDRT4, CELP, CENPS-CORT, CFP, CHAC1, CHURC1-FNTB, CISH, CLEC18C,
COL20A1, COMMD8, COQ7, CSPG5, CSTA, CTC-435M10.3, CTC-554D6.1, CTD-2192J16.24, CTD-2547E10.6, CTD-3105H18.16, CTD-3214H19.4, CUTC, DCHS1, DDIT3, DDIT4, DEPDC1, DHRS2, DHRS3, DIXDC1, DLK2, DNAAF4, ECHDC3, EGR2, EID1, EIF2S2,
EIF2S3, EIF4EP2, EIF4HP1, ELF5, ETNK1, FAM151A, FBXO32, FOS, FOSB, FRAT1, FRAT2, FUT2BP, GDF15, GEMIN8, GINS1, GJA9, GOLGA8K, GOLM2, GPR160, GRAPL, H1-2, H2AC11, H2AC12, H2AC14, H2AC15,
H2AC17, H2AC20, H2AC21, H2AC25, H2AC4, H2AC6, H2AC7, H2AX, H2BC11, H2BC17, H2BC26, H2BC27P, H2BC4, H2BC5, H3C1, H3C13, H3C2, H3C4, H3C6, H4C1, H4C14, H4C16, H4C2, H4C3, H4C4,
H4C5, H4C8, HES1, HMGB1P10, HNRNPDL, HNRNPH1, HPCA, HPF1, HR, HTRA2, IFT70A, IFT74, IFT80, IL18R1, INTS8, KLF15, KLHL23, KLRC1, KRT222, LHPP, LPAR3, LRRIQ1, LYNX1, MAGEA2B, MICOS10-NBL1,
MMP7, MRPL52, MXRA8, MYZAP, NFAM1, NME5, NOL4L, NUP62CL, OBSCN-AS1, OSGEPL1, OSGIN2, OSTC, P4HA1, PALM2AKAP2, PCNP, PDHB, PELI2, PLEKHA4, PLIN4, POLE2, PPIEL, PPP1R27, PPP2R3B, PRIMPOL, PRRG4,
PRSS12, PSCA, PTPRZ1, RAB26, RAB2A, RAB4B-EGLN2, RAP2A, RASD2, RBBP8NL, RBM3, RGS11, RNF212, ROBO4, RP1-27O5.3, RP1-34B20.21, RP11-111F5.2, RP11-124L9.6, RP11-1305N21.3, RP11-156P1.2, RP11-20I23.3, RP11-231C14.4, RP11-26J3.4, RP11-38C17.1, RP11-51L5.5, RP11-566K11.2,
RP11-571M6.15, RP11-573D15.1, RP11-822E23.6, RP11-849F2.7, RP5-850E9.3, RPL13AP5, RPL7P11, RUMY3, SAMD11, SAMD15, SAPCD1, SCAMP1, SCN4A, SCOC, SGK2, SH3GL3, SLC18B1, SLC6A10P, SLIRP-OT1, SLPI, SMIM30, SMIM5, SNX32, SORCS2, SOWAHB,
SSUH2, STARD4, STXBP5, SULT1A2, SULT2B1, TARS3, TBC1D29P, TCEA3, TDRKH, TEX11, TGFBR1, TMEM41B, TNFAIP8, TRPM5, TTLL13, TWSG1, VEGFA, WDR13, WDR49, WNK3, XIAP, ZGLP1, ZMAT5, ZNF66, ZNF718

Down-regulated or lower (250):
RP11-561C5.4, COL12A1, NBPF25P, CD109, ASB14, ZKSCAN8, RP11-170L3.4, LRRC61, RP13-1032I1.10, KDM6A, ZNF750, MCCC2, AL354822.1, RP11-475I24.9, HERC2P2, NDUFC2-KCTD14, ZFP36L1, CD44, MAP1S, ZNF365, AL513122.2, GNRHR2, TBC1D3L, RP11-484L7.2, HCG4P7,
TNFRSF10D, AC005042.2, FAM229A, AC007325.4, GLB1, ZBTB49, RP11-62J1.3, CYP4F62P, ANO1, SPEN, RP11-1223D19.2, SIN3B, RP11-108O10.8, ZNF610, HOXB8, AURKC, ACTN4, ABC7-42404400C24.1, ACKR4, CD99P1, GAPDHP62, RP3-403A15.5, CSNK2A3, GRK6P1, LSAMP,
NR2F2, CHRM5, ADAM1B, AL031664.1, MED12, CHST4, CHKB-CPT1B, PDPR, CP, SEPTIN8, VAMP3, PLCG1, NPIPB6, KCTD21, AVPI1, CNTN2, NPIPA7, RP11-476C8.2, TET3, AMOTL2, UTY, CH507-42P11.8, RP11-293I14.2, PCDH1, FYCO1,
SNRPEP2, GNRHR, C11orf68, ARHGAP29, HMGA2, ST8SIA1, SF3B4, GRIA3, UBR4, AXL, FLNB, RPS18P9, PDCD6IPP1, MORC2, PODNL1, RPRD2, DIP2C-AS1, INSYN2A, CAPN2, NRG1, CDCP1, KAT2A, TRIO, BTG2, ARHGEF34P,
PLK2, FILIP1L, ZBTB20, PHAF1, AP004289.1, AC006486.9, CTAGE9, CMIP, PKD1P5, TNS4, AC093616.4, TGFB3, FRAS1, CIDEB, NCSTN, H2BP2, PTPN14, GALNT5, KLF5, DAP, ANKRD33B, TP53INP2, KLRA1P, KMT2A, JAZF1,
PPP1R36, CAPN1, RHOG, MAP2K6, UBAP2L, ARHGAP17, EPPIN, ATN1, TAS2R46, KRT8P29, UBOX5, KIRREL1, RP11-161H23.10, RP11-530N7.2, DNAJC27, AC016549.1, DISP2, HIF1AN, NFAT5, NDST1, METTL15P1, FHIP2A, PUDP, SHISA2, ZNF93,
AC129778.2, PLXNB2, BDNF, SERTAD2, DOCK5, SLC6A11, AOC2, FRS2, ABCC1, AGO2, ODCP, KPTN, BCL9L, ZNF425, UBIAD1, TRIM22, VARS1, ABL2, ITGA10, RP11-240B13.2, AC009950.1, HEPH, IL18BP, GPC1, TXK,
ZNF862, AMH, TLN2, ZC3HAV1, GPR18, STX16, LAMA5, PRPF8, EPHA2, C6orf52, RP11-153I24.5, MEAK7, RCOR1, CHAD, NSFP1, SPATA46, FBXO40, GRIN2B, MKRN9P, SNX18P4, RPS3AP6, PLCXD2, SPRED2, EHD1, OTUD3,
SNX18P1Y, ACSM2B, ATXN7L1, GLIS3, TMEM131L, LPXN, RBMS2, RP5-994D16.12, NACA4P, AC068134.10, CRACR2A, NFRKB, LAMC2, SAP130, RMDN3, HBEGF, TMC5, RRH, AGAP7P, ZDHHC7, RP11-163E9.2, ITGBL1, FLNA, RP11-1396O13.2, TPTEP1,
NME1-NME2, ZBTB34, ZBTB5, ATP2B4, SEMA6A, LHX4, AC019097.7, C3orf70, CNNM3, ZBED2, MID1, ZNF737, ZNF280C, PORCN, SHANK3, GDF7, SOX9, HS3ST4, FAM91A3P, SCML2, PRAG1, SEMA7A, RP11-315D13.1, ADNP, UBE2R2
